BRD-K72864428_-666_VCAP_6.0_h_10.0_um
Homo sapiens, Harmonizome dataset LINCS L1000 CMAP Signatures of Differentially Expressed Genes for Small Molecules

Set type: small molecule perturbation
Association: gene-small molecule associations by differential expression of gene following small molecule perturbation
Measurement: gene expression by L1000 assay

Increased expression (33):
KRT13, HMGCS1, RGS5, 1060P11.3, TIE1, KRT15, ASCL1, FMO2, PLK2, XIST, CX3CR1, CD93, MYOF, MYH2, EFEMP1, ATP2A3, MYBPC2, ACTA1, MB, NRP1, KCNJ16, HHEX, SCGB2A1, CORO1A, NEB,
AGT, TTN, MYL2, UBE3B, AURKB, CPE, KRT19, CHI3L1

Decreased expression (14):
- LUC7L3 (LUC7 like 3 pre-mRNA splicing factor)
- CXADR (CXADR cell adhesion molecule)
- PTPRC (protein tyrosine phosphatase receptor type C)
- LIMS1 (LIM zinc finger domain containing 1)
- ATP6V0E2 (ATPase H+ transporting V0 subunit e2)
- SLC20A1 (solute carrier family 20 member 1)
- UGDH (UDP-glucose 6-dehydrogenase)
- TMT1A (thiol methyltransferase 1A)
- CHPT1 (choline phosphotransferase 1)
- SERPINA3 (serpin family A member 3)
- XPO7 (exportin 7)
- MEGF9 (multiple EGF like domains 9)
- MTDH (metadherin)
- TFAP2B (transcription factor AP-2 beta)
